Organism: Homo sapiens
Source: Harmonizome dataset Carcinogenome Chemical Perturbation Carcinogenicity Signatures
Set type: small molecule perturbation
Association: gene-small molecule perturbation associations by differential expression of gene following small molecule perturbation
Measurement: gene expression by L1000 assay

Increased expression (10):
STK10, COMP, EAPP, PNKP, TIAM1, SLC25A14, RPP38, VGLL4, ACAA1, SPTSSA

Decreased expression (10):
ANXA2 GDF15 DYNLT3 CD44 BASP1 TIMP1 TUBB6 CANT1 ARID4B SGK1

Gene set: CRCGN016_MCF10A.WT.HP_24H:H12
diallyl phthalate 11.05 um perturbation at 24 h in MCF10A.WT.HP (Carcinogenome)
